# JAK3 knockdown 96h A375

Organism: Homo sapiens
Source: Enrichr library L1000 Kinase and GPCR Perturbations
Set type: genes differentially expressed after knockdown, knockout, mutation or overexpression of the named gene
Resource: https://clue.io/

Up-regulated or higher (300):
FOXH1, DGUOK, UBE2D1, RRAGB, TRIM23, MDH2, NUDT9, MYCNOS, ZNF225, PUM1, CDK2, IL1RAPL1, GP5, ATM, GOLGA8G, FAT1, TUBG2, PYGL, CHAT, PPP2R5B, RGS11, OTULINL, NFKBIA, MCF2L-AS1, DLX4,
KCNC4, BMP3, GMFB, TTC21B, MAGEF1, PPP1R8, DHRS7, TRPM6, NFKB2, GPR75, MGAT2, LRRC8E, NAG18, ZNF37BP, KLK14, MLX, DND1, PRL, PTPN12, RXRB, KDM6B, RSU1, FKBP15, IL18RAP, TCP10L3,
BAZ2B, CXCL2, TCF20, UBE3A, GJC1, BMP8A, B3GALT1, KCNA3, CRYGB, LZTS1, SEC23B, CREBL2, CPT2, SNX16, RBM48, VPS53, NRP2, VIPR2, AKAP5, TRIM62, PFKFB2, AIP, CCR4, BTN2A2, RPS20,
PRSS53, TSGA10, OR2H2, ATG4B, TULP1, ALAS1, YIPF4, TRPV5, H2BC13, PPFIA2, LOC57399, PLEKHH3, BTNL3, OR6A2, SSX5, TMUB2, LINC03124, ADRA1A, HSD17B4, HIF3A, PLA2G2E, MRTFA, ASB6, SP2, CHMP7,
NPC1, CEP41, CDK13, CLCN3, AGFG1, WNT1, CXCL3, EPS15L1, ACTR10, GRTP1, HCCS, RPS12, RAPSN, PRKCE, CCDC33, USP34, KLHL25, ETV1, MYF5, IL11, EFNA2, TNFRSF4, TTC38, MCF2, HGC6.3,
ZFYVE16, POF1B, RNF122, GPRIN2, ABTB2, HDGFL3, SACK1E, MAP2K3, RP2, ADARB1, ZNF391, MTMR8, RPS24, C13ORF41, H2BC15, KSR1, P2RX2, CST2, PHAF1, BMP10, IBA57, TOX4, BNIP2, SHOC2, ACKR5,
TRIM48, ALX3, OR3A1, RASGRF1, GRM8, H3C12, NKX2-5, TAF4B, SEC14L4, GPATCH8, MOB4, PRDX2, IL10, ADAM19, TFE3, PCDHB3, MSH4, HYAL3, CROCC, SOCS3, FGF23, RPS27A, FBXW10B, HERC3, SARDH,
CTSL, PACC1, TSG101, CSNK1E, SCN10A, CHERP, ERC2-IT1, ZNF343, SLC9D1, TNPO2, BEST1, TRMO, LGI2, LRRC75B, PIK3CD, SOD2, API5, LOC51145, FXR2, FSCN2, PADI4, RPS6, RBBP9, DSCR4, RPS3,
RPL27, AP3S2, CTAGE11P, LMTK1, SLC2A4, INSL6, SMPD1, PREX2, H6PD, ALDH5A1, DBT, ZSWIM1, ZNF549, SERINC3, RAE1, TPT1, PTPN1, ZNF335, BTN1A1, ZNF614, CASQ2, KCNA2, SIGLEC7, CA5B, ADAMTSL2,
IL22, DNAJA4, CHRNA9, CHIA, PEF1, TBX10, DDR1-DT, GOSR2, SOS2, LATS1, TBX4, TNN, ICAM1, TAS2R7, IRGQ, LUZP2, DFFA, PPIA, FOXB1, GABRR2, ZNF576, PHTF2, RAB7A, ASIP, ARSD,
LOC100507164, SMAD6, NKIRAS2, THPO, ATOSB, RNFT1, BCL3, RPL12, VDR, NENF, RBM12, SMG7-AS1, NEK9, SLC19A4P, CTLA4, DDX27, ASB1, RELB, ZNF222, PSEN1, RPS6KA6, TSKS, ALOX15, ZNF280A, SQSTM1,
RPL13A, ZSCAN12, EEF1G, ZNF224, ACTG1, TACR1, FZD9, GPR135, AACS, SEPHS2, FLJ13224, ATG10, KPLCE, MCL1, FRMPD1, RBM6, NPFFR1, BTN2A3P, CCT8L2, MUSK, SLC1A7, SPIN2A, MYEF2, C2CD2L, KRT12

Down-regulated or lower (300):
CDK20, SUGP1, DPF3, DUS2, FAM182B, ANP32CP, CDK10, TAS2R4, PGRMC1, SCN8A, XPC, MLL4, LMAN1L, S1PR2, KCNA10, NCAPH2, ADAMTS6, COLQ, ADCY10, DRAP1, HTR7, GRIN2C, KCNV2, DCAKD, AFF3,
ATF6B, SETDB1, HLA-DRB4, PSMB10, DNAAF1, HDAC6, OTUD7B, PPM1G, PTCH2, NDUFA2, RIC3, NFKBIB, CFAP74, CRYBB2, LOC100272228, KIAA0087, PSORS1C1, SAFB, LOC440792, MMP17, ADAM5, RGS12, PBX2, TRIM17, INPP5B,
PSMB1, H2AC4, B4GALT2, FSHR, CPS1-IT1, RAF1, SPATA31C2, ABCG4, CHTOP, CBARP, NCLN, C6orf15, ZNF692, SSTR1, TBL1Y, VCPIP1, PCYT1B, LOC100288594, BCL2L10, OPRM1, OPRL1, RASSF8, SLC5A7, AMH, ODAD2,
SOX2, PMF1, GUCA1B, KRTAP2-4, NUP214, CPLANE2, CHAF1B, DFFB, INPP4A, MRPS16, TAF1, DMC1, SLC66A3, SNTB2, EHMT2, PCBD1, CAMK2G, COX8A, APOBEC3F, INSRR, THAP11, DNAJC11, RGSL1, FCN2, IGHG1,
ESR1, FETUB, KCNV1, APOF, RGS10, WNT2B, GFI1B, TRAIP, MASP1, PRPS1L1, PRDM9, ITSN1, APOM, NEU2, LCOR, APC2, POLL, SLC6A11, IFNA17, GMEB1, DTX3, SLC26A10P, CDK5R2, NTN3, CDT1,
AGBL2, ADGRB2, ADAM22, BPNT1, ARHGAP33, GOLGA6A, ACOXL, CDX4, BAZ2A, ATAD3A, RBMY2FP, BIRC5, GTPBP10, XRCC3, HCN2, RBM10, NEURL1, S100A5, GTPBP3, LOC100287483, TONSL, ITPKA, CWF19L1, PCDHGA11, FAM76A,
PRODH2, ZNF507, VPS39, CYP3A43, GLI2, GABRR1, OSGIN2, OR5I1, GTF2A1, DGCR5, ANKS1B, NOVA2, FKBPL, RREB1, ADRA1D, CPNE6, KRT84, POMT2, PML, CACNA1I, PDCD2, KCNIP1, HS3ST3B1, EPCIP, ZFR2,
SLITRK2, DKFZP434C153, FBXO41, DBP, PAOX, ADAMTS20, RPLP0, ESPN, DCAF15, AKT2, MYO7A, NPHP4, MAGEB4, NTNG1, HCN4, RIF1, ATXN7L1, BUB1, ADORA1, WNT6, RPL7A, RAB40A, ACTL7B, TRBV10-2, ATP8B2,
LRRN2, HFE, ADAMTS7, RPL32, KIT, CRACDL, USP46, LPAL2, MPPED1, GRIK4, OR1F2P, FAM204A, MIA2, EPOR, BTG4, BAHD1, LRRC37BP1, SLCO1B1, B4GALNT1, LY6G5C, RBMS2, LTBP4, CEP43, POU3F4, STX4,
CCZ1, PKD2L1, OR2B2, HAP1, SEM1, WDHD1, NFATC4, TSNAXIP1, ADAM3A, SLC16A8, CCDC144A, FANCA, PHF7, LOC100130331, TIMELESS, IFNA10, KLK15, TREML2, ISOC2, ZNF280B, LOC400084, CHAF1A, FZR1, RFPL1S, CFAP46,
C1orf35, PRIM2, RAD50, FAM153A, KIAA1614, GSN-AS1, PGM1, MED25, GPR173, IFNA6, ADAM18, PDX1, CNKSR2, ABCA7, PPARD, USP2, CDKL5, ANAPC15, KRT37, BRS3, MPC2, NMUR1, GABRG3, TRPC7, TEDC2,
DPH2, RFX1, SUGP2, TCOF1, CLDN9, WDR62, SLC30A3, CNTN5, DYRK1A, PDE11A, NPY4R, KRTAP5-9, MGAT5, FOXP3, ICMT, POU6F1, PSG11, CYP2U1, STMN3, SLC17A2, TCP10L, BLVRA, EIF2AK2, LMAN2, SYT5
